# BMY-14802

Organism: Homo sapiens
Source: Enrichr library LINCS L1000 Chem Pert Consensus Sigs
Set type: genes differentially expressed after treatment with a drug or compound
Resource: https://maayanlab.cloud/sigcom-lincs/#/Download

Up-regulated or higher (245):
PRL, KRT23, MSRB1, CRK, PITX1, MRPL58, TXNDC9, TMEM63A, RTN2, VASP, PTGIS, ZNF430, DDX39A, CX3CR1, PNO1, HMGB3, IKZF1, DCK, PTGDS, KAZN, VCAM1, CDCA3, CSTA, MRPS7, NVL,
LRRC8D, KCNE4, CD58, SNRNP25, CEMIP, GOLT1B, SOSTDC1, CDC42EP1, FLT3, PPARG, KLK10, MKNK1, ZIC1, SAR1B, RBP4, SRPX2, SCNM1, PHYH, ZNF91, AGT, STK17A, TSPAN6, DEPTOR, PAK1, CRYAB,
TYROBP, S100A4, TMEM176B, EVI2A, DCN, RSL24D1, SDHD, DUSP11, ZCCHC10, TNFRSF11B, MNDA, HOXA11, BAG2, GGA3, SIX2, CTPS1, GTF2A2, AIF1, CTSW, PSD3, PSMD11, KDM5D, PCOLCE, MRPL48, PCLAF,
SUV39H1, SMARCD3, LPAR1, SPON1, HOMER3, ZNF415, PKP2, STMN2, PSMC6, HTRA1, HOXB2, ADA, EIF3H, EFHD2, NOP56, PHACTR2, LSM7, TIMM9, LPAR6, TAGLN, TRIAP1, TIMP1, GRB7, PDGFRA, POP5,
MFAP5, LAIR1, RCAN2, KIF20A, TMEM14A, MAP7, LYZ, TOX3, ITGAE, CST1, KLK6, COL10A1, SERPINF1, ITGB2, HOPX, THOC7, MAP1A, DEGS1, MAMLD1, SPON2, BCL7B, TFF1, GTF3A, TPRKB, TEFM,
S100A2, GPX2, PRPF4, OPN3, SNRPD1, MPC2, ADORA3, ASS1, VSNL1, MRPS30, PSMD4, CNIH4, RNPS1, PLK1, TBXAS1, YWHAH, CXCL14, TIMM17A, NREP, HOXB6, CEACAM5, CDKN2A, CNIH1, SPATS2L, LSM5,
LY86, NME1, CLIC5, THBS1, PYCARD, CRIP1, PEG10, HSPA14, LST1, NAT1, PTS, ATP5F1C, LACTB2, C1QB, NIP7, POLE2, LGALS3, C1QBP, TMEM165, SLC1A3, RAP1GAP2, TPM4, SCGB2A1, WNT5A, PFDN4,
APOC1, CGRRF1, ABCC5, THY1, CCL2, MGAT2, ALOX5AP, LMCD1, FCER1A, BIRC5, RPS4Y1, SLC27A2, ZNF124, TMEM126B, S100A11, TMEM267, THBS2, ACYP2, FAP, S100P, RWDD1, KRT7, ESR1, DCLK1, PAK1IP1,
COMMD8, CAVIN3, MS4A6A, NDUFAF4, RPL36, FPR1, PDCD10, NFE2, BRIX1, CDKN3, CALHM2, TMEM176A, MRPL3, ZNF329, PBK, TMEM123, CNPY3, KRT17, RAB8A, ST6GALNAC5, S100A9, OSBPL3, PCNA, UCK2, AKR1C2,
COA3, SNRPB, KRT10, ARPC3, LYRM4, GTPBP8, HSPA8, CDH11, ZNHIT3, COQ3, RBM34, S100A8, CDC20, CDK7, GAS1, MCM6, TIMM8B, C1GALT1C1, JPT1, CGA

Down-regulated or lower (245):
ABCA1, ABLIM1, ACAA1, ACSL3, ADAM10, ADH1B, ADIRF, AGR2, AKR7A2, ALCAM, ALDH2, ALDH6A1, ALDOB, ANXA3, APLP2, APOLD1, APP, ARG2, ARNT2, ATF3, ATP1A1, ATP8A1, BCHE, BCL11B, BEX3,
BIRC3, BTAF1, BTG2, BTG3, CA2, CANX, CAPN3, CASP9, CAV1, CBX7, CCNL2, CD19, CD40, CD74, CDH1, CDK5RAP3, CDKN1A, CEBPB, CLCN3, COL21A1, COL4A3, CPE, CRABP1, CSGALNACT1, CSRP2,
CTNNAL1, CXADR, CYP4B1, DDIT4, DDX42, DEFA5, DEPP1, DIAPH2, DLD, DNAJA3, DNAJB6, DUSP5, E2F2, EFCAB14, EGR1, EGR2, EGR3, ELOVL5, ENO2, EPHX2, FABP4, FGFR1, FKBP4, FOSB, FOXN3,
FOXO1, G0S2, GALC, GALNT12, GDF15, GM2A, GNAI1, GNAS, GOLGB1, GPM6B, GPNMB, GPR137B, GREM1, GRN, GSN, GSTZ1, HEBP1, HERC5, HERPUD1, HK2, HLTF, HMG20B, HNRNPH3, HSD17B4, ID1,
ID3, IDH2, IFI6, IFIH1, IFT122, IKBKB, IL13RA2, IRS2, ITGA3, ITPR3, JAK1, JARID2, JCHAIN, KDM3A, KDM6A, KIF13B, KYNU, LAMP3, LAP3, LCK, LEF1, LGMN, LRBA, LTA4H, LTBP1,
LTBP3, LUC7L3, LY75, MAF, MAGEA3, MAGEA4, MAGEA6, MAGED2, MALL, MAOA, MARF1, MAT2A, MCCC1, MKNK2, MLPH, MMP1, MN1, MRPS16, MSN, MT1G, MT1H, MT1HL1, MT1X, MT2A, MXI1,
MYH10, NCAM1, NDN, NDRG1, NFATC3, NFKBIE, NPDC1, NR3C1, NR3C2, NR4A1, NR4A3, NT5E, OGA, OLFM4, P4HA2, PAN2, PAPSS1, PAPSS2, PAX5, PCBP2, PCDH9, PDE4B, PDE8A, PDE8B, PDK4,
PER1, PER3, PFKFB3, PFKL, PFKM, PHACTR1, PKIA, PLCG2, PMEL, PMEPA1, POU2AF1, PPOX, PRAME, PRKAR2B, PSAP, PSIP1, PSMD2, PTGER4, RAB21, RGS1, RMND5A, ROBO1, RRAGD, SCD, SCN3A,
SCPEP1, SEC14L1, SERPINB4, SH3BGRL, SIK1, SLC26A3, SLC39A4, SMC1A, SORD, SPINT2, SRPX, ST13, STAT1, STC1, STOM, STX16, STXBP2, SYNM, SYNPO, TAL1, TBX3, TCIM, TENT5A, TFPI, TFPI2,
TGFA, TGM2, TIE1, TM7SF2, TNIK, TOP1, TPD52, TRIB1, TRIB2, TSC22D1, TSPAN7, TTC3, TUBB2A, UPF3A, USP11, VCL, VEGFA, VPS13C, VWF, ZBTB10
